CPC018 NPC 24H-quercetin-10.0
Homo sapiens, Enrichr library LINCS L1000 Chem Pert

Set type: genes differentially expressed after treatment with a drug or compound
Resource: https://clue.io/

Up-regulated or higher (78):
- ASS1 (argininosuccinate synthase 1)
- PRRC2C (proline rich coiled-coil 2C)
- ZSCAN12 (zinc finger and SCAN domain containing 12)
- TAF7L (TATA-box binding protein associated factor 7 like)
- FEZ2 (fasciculation and elongation protein zeta 2)
- MAB21L1 (mab-21 like 1)
- KRT13 (keratin 13)
- GABRP (gamma-aminobutyric acid type A receptor subunit pi)
- BMP2K (BMP2 inducible kinase)
- KRT18 (keratin 18)
- SCN7A (sodium voltage-gated channel alpha subunit 7)
- NRXN3 (neurexin 3)
- ZNHIT6 (zinc finger HIT-type containing 6)
- ZZEF1 (zinc finger ZZ-type and EF-hand domain containing 1)
- ZSCAN16 (zinc finger and SCAN domain containing 16)
- APOOL (apolipoprotein O like)
- PID1 (phosphotyrosine interaction domain containing 1)
- AKT3 (AKT serine/threonine kinase 3)
- HTRA1 (HtrA serine peptidase 1)
- ALG8 (ALG8 alpha-1,3-glucosyltransferase)
- CYP3A43 (cytochrome P450 family 3 subfamily A member 43)
- ALDH3A2 (aldehyde dehydrogenase 3 family member A2)
- ZNF783 (zinc finger protein 783)
- HEMK1 (HemK methyltransferase 1, mitochondrial release factors N(5)-glutamine)
- DOCK6 (dedicator of cytokinesis 6)
- MKNK1 (MAPK interacting serine/threonine kinase 1)
- CDC42EP1 (CDC42 effector protein 1)
- DLGAP5 (DLG associated protein 5)
- KLK8 (kallikrein related peptidase 8)
- KAT6B (lysine acetyltransferase 6B)
- KRT12 (keratin 12)
- GATA1 (GATA binding protein 1)
- B4GALT7 (beta-1,4-galactosyltransferase 7)
- ZNHIT2 (zinc finger HIT-type containing 2)
- GALR2 (galanin receptor 2)
- ACO2 (aconitase 2)
- PGGT1B (protein geranylgeranyltransferase type I subunit beta)
- DTNB (dystrobrevin beta)
- DPY19L4 (dpy-19 like 4)
- ABHD6 (abhydrolase domain containing 6, acylglycerol lipase)
- BTF3P11 (basic transcription factor 3 pseudogene 11)
- ARIH2 (ariadne RBR E3 ubiquitin protein ligase 2)
- C6orf62 (chromosome 6 open reading frame 62)
- BRD4 (bromodomain containing 4)
- AHSG (alpha 2-HS glycoprotein)
- ZNF79 (zinc finger protein 79)
- UCP3 (uncoupling protein 3)
- CAPN3 (calpain 3)
- AHSA1 (activator of HSP90 ATPase activity 1)
- CDC42BPA (CDC42 binding protein kinase alpha)
- NPR2 (natriuretic peptide receptor 2)
- TEAD3 (TEA domain transcription factor 3)
- NRG1 (neuregulin 1)
- ADD3 (adducin 3)
- NPR3 (natriuretic peptide receptor 3)
- CMAS (cytidine monophosphate N-acetylneuraminic acid synthetase)
- VCAN (versican)
- CREB3L1 (cAMP responsive element binding protein 3 like 1)
- AZI2 (5-azacytidine induced 2)
- PTPRC (protein tyrosine phosphatase receptor type C)
- GPR22 (G protein-coupled receptor 22)
- BMP8B (bone morphogenetic protein 8b)
- CMKLR1 (chemerin chemokine-like receptor 1)
- ATG9A (autophagy related 9A)
- HMGA2 (high mobility group AT-hook 2)
- QTGAL (queuosine-tRNA galactosyltransferase)
- ZNHIT3 (zinc finger HIT-type containing 3)
- MRM2 (mitochondrial rRNA methyltransferase 2)
- ESR1 (estrogen receptor 1)
- GUF1 (GTP binding elongation factor GUF1)
- LBR (lamin B receptor)
- TOX4 (TOX high mobility group box family member 4)
- ZYX (zyxin)
- ATP6V0B (ATPase H+ transporting V0 subunit b)
- UTP25 (UTP25 small subunit processome component)
- LILRA6 (leukocyte immunoglobulin like receptor A6)
- CALM1 (calmodulin 1)
- CYTH1 (cytohesin 1)

Down-regulated or lower (74):
AAGAB, ACO2, ADRA1A, AGFG1, ALDOB, ANGPT2, APP, ARHGAP33, BCAT2, BEND5, CASP1, CCDC86, CCL17, CDC25A, CDK10, CDV3, CETN1, CHM, CNN1, COPS8, COPZ2, CPA3, CSNK2A2, CUL4A, CYP2A7,
DBP, DLEC1, DNMT3A, DPF2, DUSP4, ECEL1, EHBP1, FAH, FAM234B, FOLR1, FOXK2, HBB, IL16, INF2, ING1, ITGB3, ITPK1, JAK3, MAP2K2, MAPKBP1, MEIS3P1, MLN, MT1G, MTMR7, MYO1F,
NBR1, NCR3, NENF, NPBWR2, NPRL3, NR2F6, NRIP1, OR10J1, OSM, PAFAH1B1, PMPCA, PNLIPRP2, POU5F1P4, PPIC, RAB3GAP2, RALB, RARB, SGCB, SOS2, ST3GAL6, TJP1, TM9SF3, USP6NL, WASHC5
